# icSARS CoV_60Hour_None_GSE37827

Organism: Homo sapiens
Source: Harmonizome dataset GEO Signatures of Differentially Expressed Genes for Viral Infections
Set type: virus perturbation
Association: gene-virus associations by differential expression of gene following viral infection
Measurement: gene expression by microarray

Increased expression (300):
FAM90A1, EPC1, PHF11, PPP1R15B, SUZ12, THRB, CXCL3, BTN3A3, PTX3, RRAD, CD69, NTSR2, NMI, OVOL1, JUN, ZNF77, PUM1, SOCS3, FRK, ASB7, ZNF207, MX1, EPHA4, NFKBIA, FGF18,
LAMA2, ZC3HAV1, RASGRP3, COX6A2, C6orf58, PCGF5, TNF, CDKN1B, TOMM40L, SAMD9, TBX21, ARRDC2, TNFAIP3, UBE2Z, PIP5K1A, ZFY, PTGS2, ISG20, SLC8A2, PRPF4, PHLPP1, ZNFX1, SDE2, TRIM22, IL20RB,
SLC16A14, RFWD3, ZNF507, NPEPPS, JUNB, TRMT44, IFITM4P, DPYSL5, PHOX2A, IL6, LNPEP, IFIT2, AKIRIN1, NOCT, PSMA4, TLK2, OXTR, CEBPD, BAGE, LOC399491, XAF1, GPD2, MXD1, HTRA3, CRY2,
FEM1B, SAA2, MCAM, VEGFC, BRD9, KYNU, IKZF3, DRAP1, SH2B3, PHLDB2, SMG1, TUBB2A, RBMS2, ETS2, CNKSR3, SLC25A51, TDG, THBS1, GPBP1, IL32, MT2A, LINC00114, CWC25, MAPK8, C1S,
OTUD4, NUAK2, SIX4, NR3C1, PPP3CC, NFE2L3, ID4, MAP2K4, RRN3P1, NFKB2, IFNB1, VGF, LINC00261, MARCHF7, PTPN21, PTK2, BTN3A2, ERCC6, ADAM28, N4BP3, PLAAT2, MUC5B, IFIH1, NOTCH2NLA, HLA-DRB1,
COL16A1, CFLAR, NCEH1, ZBTB43, OCLN, CCR1, PLD6, ZNF574, SEMA3A, PIM3, MUC5AC, G0S2, TUFT1, SP110, DAPP1, WARS1, SOX4, BIRC3, TRIM56, ZBP1, PGCKA1, HLA-G, ZNHIT6, TMEM132C, LONRF3,
CXCL10, MARK3, CCL20, CDKN2AIP, CSAG1, CXorf38, ATP6V1C2, NCOA7, SEMA6D, TGFBRAP1, LTB, FOSL2, E2F4, CRYBG2, PER1, TRAF6, FOXO1, KLHL5, TNFSF10, HLA-J, ARHGAP32, VWDE, NFIL3, SAA4, SYNE1,
ADRB2, SGMS2, FAM133CP, ATF3, PARP12, AKAP12, GLCCI1, ZNF800, ABTB2, DUSP16, UBB, UBQLN1, OAS3, ZNF608, LRCH3, ARF1, HERC5, CSAG2, BDP1, SCAF4, C3orf36, ING3, EGR1, CCL5, SNAI1,
IL12A, TM9SF4, CACNB4, PSME2, PPP4R4, ATP8B1, TRANK1, N4BP1, DIP2B, DNAJC27, CX3CL1, RASAL2, NR1D1, HRH1, TRIM38, FAM91A1, SUSD3, BBC3, RARB, SAMHD1, CHD7, COL24A1, UBR4, ZNF195, RELB,
MAP3K13, RASSF10, TRIML2, INTU, CD274, INTS6, SERTAD2, FAM89A, ZNF644, STPG4, BRWD3, NF1, AR, ELF4, ABL2, RND2, WBP2NL, FOSL1, ZNF143, DENND3, DHX58, PARP14, GPR85, MB21D2, MMP12,
MAPRE1, CLTRN, ORM1, IFIT3, TCP11L2, NEFH, RIGI, UIMC1, HDAC9, DUSP1, CTC1, NPLOC4, WEE1, KDM5B, ZNF275, ZC3H12D, LOC100506737, RIF1, LAMP3, CEBPZ, H2BC26, EMC8, TNC, SH3KBP1, SAMD9L,
HSH2D, EP400P1, NPFFR2, KRTAP2-3, SULT4A1, C3orf52, TCIM, SYTL3, PLSCR1, GCC2, MAP3K8, PIEZO2, EGFL6, ERCC6L2, STYK1, CEACAM1, TBC1D23, LINC00525, GPR153, ANGPT2, DNHD1, TXLNG, CORO1C, IGFBP3, ZCCHC2

Decreased expression (300):
HAUS6, PRSS33, CSN3, CLIP3, ADSS1, GLS, HNRNPH2, RPF1, PGAP4, SNRPB2, TMCO6, PIGK, SPATA9, TXNL4A, LOC440934, KL, MAPT, NBEAL2, PIK3C2G, ARL6IP5, TRIM7, KIF3C, MAPK10, STX7, FGF7,
DAZAP2, FLYWCH2, IMPACT, CA2, NME2, SLC44A3, ST20-AS1, ST6GAL1, BCL7A, CRNDE, LINC00339, FLJ31356, LINC00619, DPYSL2, NUDCD2, IYD, RARS2, ACO1, LRRIQ3, LDAF1, F5, PCDHGA9, IFT74, MRPL1, EIF4EBP2,
NPY1R, MRPL48, GCSH, IGBP1, TOMM20, TFCP2L1, REEP3, LAMP2, PPM1N, SSX2IP, IMMP2L, TBL1XR1, COL4A5, RPL34, ARMCX3, SNX33, MAP9, TTC3, RDH12, ABHD2, ANP32E, RTCA, DLEU1, ASRGL1, NGEF,
NIPAL3, FAM149B1, CAPN13, BBIP1, PYGO2, BACE2, DFFB, SKP1, FBXL17, NIPSNAP2, DDC, TLN1, AIF1L, CTH, HADH, DBF4, DEPDC1B, KLHL24, BCAT2, PDE11A, FDPS, UBL3, VIM, THAP10, LOC100631377,
THOC7, TMEM71, MME, STK26, ZNF847P, SKIC3, LHX6, AMIGO2, MRPS5, PCYOX1, CCNB2, B3GLCT, DTYMK, WASHC3, ARL3, CLC, CBR4, NEFL, CCNG2, DEPDC1, IL9, ZMAT3, DTD2, WWP1, IDH1,
LINC00621, MACROH2A2, RNF130, RNF185, DARS2, CMTM4, NTN1, PEMT, DMD, UGT2B4, CSNK1G3, INTS13, CRYM, GAS5-AS1, RPL22, THOC3, SLC12A2, AZGP1, PCM1, TRIM66, CPSF2, RAB6A, TPRKB, NDRG1, RTL8C,
MEDAG, PCNX4, VTI1B, PEX13, AGL, CDCA2, RSU1, FZD8, NLN, RPL23A, PPIA, TCAF1, SLC25A36, PLA2G7, EVI5, ARHGEF12, RPL26, SLC22A3, LY75, UNC45A, TPGS2, DLX6-AS1, SNAPC5, STEAP2, TRIOBP,
MKKS, GPNMB, TERF1, ITPR2, FBXL9P, GNG11, BTBD1, TFE3, SMAD4, NOA1, MED10, SEPTIN11, RPLP0, NUDT11, NT5DC1, TTLL1, ELP6, CSNK2A2, KATNAL1, PARPBP, OCRL, KREMEN1, RAB6B, NHLRC2, FUCA2,
CDC25C, SLC29A4, SNAP29, RTN4R, CETN2, CD59, KLC4, UBXN8, PDSS2, RBBP9, BBS10, QTMAN, CNOT10, DSTN, PXMP2, TSPYL1, KDSR, CA8, MNS1, CD109, MAP3K7, IL1RAP, CPB2, ZYG11B, VPS26A,
CLIC4, ETF1, LIMS3-LOC440895, BEX2, KDM3A, PDXK, CHRNA5, UBE3B, NRG3, PFKFB1, BCAT1, LYPD6B, LOC100506797, ATP9B, GNB1L, SERPINB6, SERTAD4-AS1, PSMD4, CTSB, RPS23, MICOS10, PHYH, DDX18, STRBP, ITGAV,
BBOF1, COX20, EXD2, ZFP90, NOSTRIN, LOC100507033, RYR2, BUB3, RAB4A, PMM1, CRIP3, SPRYD7, PKIG, TMEM41B, SSR4P1, CAV2, KLHL2, MRPL51, SELENOH, ZNF702P, RPS11, DBI, SMARCD2, DVL2, KIAA1143,
AP3S1, SLC16A1, SKAP2, CCDC112, SLC2A8, IER3IP1, NQO1, ZNF185, TMEM218, COL15A1, CCR2, NDUFC2, ARHGEF39, FNBP1L, PSRC1, FPGT, ECD, HMGCR, CLVS1, ARMH1, ITPRIPL1, NPHP1, FOXO4, CPE, RAVER2

Study: GSE37827
Link: http://www.ncbi.nlm.nih.gov/geo/query/acc.cgi?acc=GSE37827
